Organism: Homo sapiens
Source: Harmonizome dataset CMAP Signatures of Differentially Expressed Genes for Small Molecules
Set type: small molecule perturbation
Association: gene-small molecule associations by differential expression of gene following small molecule perturbation
Measurement: gene expression by microarray

Increased expression (100):
A1CF, ABL2, ALOX12, ALPK1, ANXA10, APOM, B4GALNT1, BCHE, C1QL1, CACNB3, CDK13, CLDN17, CLEC1A, CLN6, CNOT4, CNOT9, CNTLN, CREB5, DBP, DCAKD, DCN, DEPP1, ELSPBP1, ERAP1, ETV1,
FAM86C1P, FARP2, FAS, FCMR, FGL1, FLJ11292, FXYD2, GGA2, GIT1, H4C4, HOMER3, HOOK1, ICAM1, IFI27, IFI6, IFT81, JUN, KCNAB2, KIF3A, LRRC37A3, LRRFIP1, LSM14A, LYPD3, MBNL2, MCCC2,
MCL1, MED1, MLXIP, MTNAP1, MUC3A, MUC3B, NDUFA5, NFIB, NFKB2, NOL12, NR2F2, PAFAH2, PAK3, PDE2A, PLEKHA2, POM121L2, PPIA, PPP2R1B, PRR14L, PTPN11, PTPN18, PTPRR, RAB27B, RAB31, RAC3,
RAD51B, RERE, RPL23AP32, S100A13, SCN8A, SENP5, SERHL2, SFTPB, SLC68A1, SND1-IT1, STRA6, SUGP1, SYNE1, TCF4, TGFB3, TNC, TRAPPC13, TRIM25, TTC39A, URI1, USP27X, VDAC3, ZKSCAN3, ZNF385D, ZNF710

Decreased expression (99):
AFAP1, APBB3, ASPSCR1, ATAD2B, ATF7IP2, BAK1, BBOF1, BCAS3, BCCIP, BICRA, BRAF, CAPN5, CASKIN2, CENPC, CHKB, CLDN8, CPSF4, CTDNEP1, CYP7B1, DAPP1, DBR1, DGKD, DMBT1, EEIG1, FANCF,
FKBP10, FURIN, GID4, GJC1, GLDC, GNAZ, GPATCH2L, GPR4, H2BC10, HINFP, HS1BP3, HSF2BP, HYAL3, IFIT2, IL17RA, IRF2BP1, JRKL, KRT16, KRT4, L2HGDH, LMNB2, LRRC8E, LYPLA2P1, MAP4K2, MMACHC,
MON1B, MPI, MX1, NPFFR1, NRSN2, NUDT2, NUP42, P2RX5, PALS2, PAN2, PCYT2, PLEKHF1, PLEKHM2, PRR7, PTPN9, QTRT1, RAB3A, RANBP17, RGP1, RHOBTB1, RNF121, RPP25, RUSC2, RWDD3, SLC20A2,
SLC25A23, SLC2A6, SLC46A3, SMA4, SNAP29, SNHG3, STEEP1, STK16, TCN1, TMBIM1, TMEM183A, TRAIP, TRAPPC6A, TTLL7, TUBA3C, UBQLN4, UNC119, USB1, VPS35L, ZBED8, ZDHHC24, ZNF324, ZNF611, ZSCAN5A

Gene list: methocarbamol-2111
